# BRD-A13021932_BMS509744_HEPG2_24_h_10_um

Organism: Homo sapiens
Source: Harmonizome dataset LINCS L1000 CMAP Signatures of Differentially Expressed Genes for Small Molecules
Set type: small molecule perturbation
Association: gene-small molecule associations by differential expression of gene following small molecule perturbation
Measurement: gene expression by L1000 assay

Increased expression (71):
CYP51A1, SAT1, OXTR, SGK1, 1060P11.3, TNFSF10, TWF2, HLA-DPB1, MAFF, AKR1C1, MGLL, PLAC8, FGG, PTX3, IKZF1, LTF, QPRT, CEACAM6, GLUD1, TMED3, S100P, MARCKS, TNFRSF10B, SLC39A14, CAMK2N1,
GPC3, PIP, MINDY1, TGFBR3, ABCC3, DDX3Y, ABCC4, FCGBP, SQSTM1, STOM, PYGL, SOX9, FZD7, ALDH1A1, GSN, HMGCS1, LRP10, NEFL, ACLY, IL6ST, ACSL1, AK4, CLU, ALDOC, RGS2,
ERBB3, KDM5D, SRPX, MTUS1, GPX2, FDFT1, CDKN1C, ENO2, DDX17, SERPINA3, LY75, AKR1C3, CCL5, CRISP3, LDLRAP1, NSDHL, WIPI1, APOD, LGALS2, CST3, AKR1C2

Decreased expression (60):
- ACD (ACD shelterin complex subunit and telomerase recruitment factor)
- ADA (adenosine deaminase)
- ANP32E (acidic nuclear phosphoprotein 32 family member E)
- AP1S1 (adaptor related protein complex 1 subunit sigma 1)
- ARMCX2 (armadillo repeat containing X-linked 2)
- BIRC5 (baculoviral IAP repeat containing 5)
- BUB1 (BUB1 mitotic checkpoint serine/threonine kinase)
- CCNA2 (cyclin A2)
- CCNB1 (cyclin B1)
- CCNB2 (cyclin B2)
- CDC20 (cell division cycle 20)
- CDC6 (cell division cycle 6)
- CDK1 (cyclin dependent kinase 1)
- CEP55 (centrosomal protein 55)
- CHST15 (carbohydrate sulfotransferase 15)
- CKS1B (CDC28 protein kinase regulatory subunit 1B)
- COL3A1 (collagen type III alpha 1 chain)
- CPA3 (carboxypeptidase A3)
- CXCL12 (C-X-C motif chemokine ligand 12)
- DLGAP5 (DLG associated protein 5)
- DNTT (DNA nucleotidylexotransferase)
- EFEMP1 (EGF-like fibulin extracellular matrix protein 1)
- EIF5A (eukaryotic translation initiation factor 5A)
- ENOPH1 (enolase-phosphatase 1)
- FABP5 (fatty acid binding protein 5)
- GALNT3 (polypeptide N-acetylgalactosaminyltransferase 3)
- GINS1 (GINS complex subunit 1)
- GINS2 (GINS complex subunit 2)
- HMGB2 (high mobility group box 2)
- IGFBP7 (insulin like growth factor binding protein 7)
- KIF20A (kinesin family member 20A)
- KLK10 (kallikrein related peptidase 10)
- KRT19 (keratin 19)
- LPCAT1 (lysophosphatidylcholine acyltransferase 1)
- LSM5 (LSM5 homolog, U6 small nuclear RNA and mRNA degradation associated)
- LUM (lumican)
- MAD2L1 (mitotic arrest deficient 2 like 1)
- MELK (maternal embryonic leucine zipper kinase)
- MYBL2 (MYB proto-oncogene like 2)
- NEK2 (NIMA related kinase 2)
- PHLDA1 (pleckstrin homology like domain family A member 1)
- PLK1 (polo like kinase 1)
- POLE2 (DNA polymerase epsilon 2, accessory subunit)
- PRDX2 (peroxiredoxin 2)
- PSMC3 (proteasome 26S subunit, ATPase 3)
- PXDN (peroxidasin)
- RNASEH2A (ribonuclease H2 subunit A)
- RRM2 (ribonucleotide reductase regulatory subunit M2)
- SELENOW (selenoprotein W)
- SOX4 (SRY-box transcription factor 4)
- THBS2 (thrombospondin 2)
- TK1 (thymidine kinase 1)
- TOP2A (DNA topoisomerase II alpha)
- TRIP13 (thyroid hormone receptor interactor 13)
- UBE2C (ubiquitin conjugating enzyme E2 C)
- UBE2S (ubiquitin conjugating enzyme E2 S)
- UPP1 (uridine phosphorylase 1)
- VCAN (versican)
- VPS72 (vacuolar protein sorting 72 homolog)
- ZWINT (ZW10 interacting kinetochore protein)
